Organism: Homo sapiens
Source: Harmonizome dataset LINCS L1000 CMAP CRISPR Knockout Consensus Signatures
Set type: gene perturbation
Association: gene-gene associations by differential expression of gene A following perturbation of gene B
Measurement: gene expression by L1000 assay

Increased expression (249):
NFATC3 GPM6B S100P SYNM KRT14 COQ8A PUF60 ISG15 ANK2 HSPB8 APOD POLG2 ACTA2 SLC26A2 HOMER1 MX1 USP7 ACTA1 SRPX IFIT1 IFI27 TENT5A MYH11 GABRP PBX3
TUBB2B PRKCA PODXL PTCH1 LGALS1 FABP4 NES LGALS3BP STK10 JAG1 CNOT4 TNNC1 G0S2 SOBP KRT17 SCGB2A2 CCN2 ATP1A2 PIK3C2B KRT7 ATXN1 ELF5 TM4SF1 ATP2A2 NOTCH2NLA
SCRIB DLK1 FGFR1 FGF13 PCDH9 GPM6A DKK1 PKIA KRT5 DYNC1LI2 ID1 AQP3 FNBP1 MAMLD1 LAMC2 MSX1 COL9A3 COL2A1 IRS2 TTN SOX9 PTN ADO CYP4B1 S100A7
POSTN FABP7 PAPSS1 ZC3HAV1 CADM1 CHD7 TOB1 GOLGA8A LYST NRCAM EFHD1 ALDH5A1 TRIM29 CFD AZU1 INAVA RBMS1 IER5 HSPA8 CAPN6 EEF1D LUC7L3 PCOLCE2 SLC30A1 MAGEA3
SYCP2 KRT23 MGLL MARCKS RRAGD MAGED1 MYBPC1 NR1D2 NFASC MID1 FLNA REEP1 IFI44L LARP1 NTRK2 PTPRN2 AKR1C2 ACKR1 NAP1L2 FERMT1 HSPA1A S100A11 SLC24A3 CHGB MAGEA1
MPDZ KLF5 SCGB1A1 MPPED2 COL4A1 WIF1 IL6 PKD1P1 CH25H NEBL NFIB MAOB DLG5 COL21A1 ANO10 DSP LRRN3 PHIP GOLGA8H PRRC2C TGFBR3 STIP1 NCOR2 IRAK1 SERTAD2
CDKN1A FZD10 COL15A1 PLCE1 KLHL21 CRISP3 LCP1 POPDC3 RABEP2 LPCAT1 SOHLH2 PLCB4 KLHL41 TRPS1 SIDT2 OXTR OSR2 PROM1 MAGEA12 PSMD11 CBX1 PFN2 LMCD1 DES EEF1A2
SCUBE2 SH3BP5 MGP ADAR ACTG2 TPD52 ENTREP1 CREBBP CDK5RAP3 VIM TAGLN VWF TAC1 DPT ZC2HC1A TMX4 ADGRG2 C8orf33 SMARCC2 SVIL EMP2 JMJD1C SLC12A2 CXCL5 CHRDL1
SLC36A1 WFDC1 MEIS1 WWTR1 CAPN2 ASCL1 RELB SLPI VPS28 MT1X CYTL1 BCAP31 CREB3L2 INHBB TTC39A MFAP3L SCGB1D2 MYBL1 S100A10 RASA4 TUBB6 NPIPA1 IGF1R GAPDH SFRP1
TNS3 PEG10 PADI2 ID3 RRAD FBXL12 CUEDC1 COL6A1 ELOVL4 QPRT TCN1 TMEM100 HEY1 SLC22A4 DNMBP PNN AKR1C1 C1orf56 SPOCK1 NCOA6 BCAS1 PITX3 IGF2R PNISR

Decreased expression (249):
CXCL9, EIF5A, SNCA, LYZ, PRKAR2B, TPM4, CD40, NMU, IDO1, APOC1, RNASE6, LGALS2, GPX1, PLAAT4, LXN, TBC1D9, NRGN, ADAMDEC1, MS4A4A, EVI2A, B3GNT2, PLA2G2A, FXYD2, RBM3, TNFSF10,
CFI, H1-2, CXCL11, LY96, LPAR6, GBP1, RAD23B, IGFBP2, FCGR2A, SERPINF1, GNG10, CLDN7, GPNMB, SPINT2, ZNF91, TMEM126B, TFPI, CD2, LST1, CYBB, PDCD10, FYB1, IGSF6, FPGS, SAMSN1,
IL18, HBD, RBM47, PF4, S100A9, CXCL10, IFITM3, CTSH, LYL1, AIF1, TMEM158, TMEM176B, CD84, CPVL, F2R, IL7R, GLUL, S100A8, ALDH1A1, FPR3, FCGR2B, LPAR1, CLDN4, LSM5, DEPP1,
F2RL1, LRRC15, TSPAN1, C1orf54, CLEC7A, HPGDS, RARRES1, RGS10, TPD52L1, CAMK2N1, H1-0, TMT1A, TNFSF4, CSTA, PRKACB, CLEC10A, GUCY1B1, MMP9, SPON2, WFDC2, SKAP2, VSIG4, RNF130, NOX4, AP2S1,
CTSS, TMEM14B, CA2, GSTO1, CDH16, SLA, PXDN, RARRES2, CSF2RA, NUPR1, CRYL1, P3H2, MAL, SELENOP, NPM3, CAPZA2, SELENBP1, SGK1, APOBEC3G, GIMAP4, RAB13, CASP2, HNRNPL, FCER1A, CD300A,
FRMD4B, WASF1, RSL24D1, SELENOW, GZMM, GCA, CD27, REG1A, GALNT14, DCK, FPR1, ZNF274, TREM2, EMX2, CD86, PITX1, SLC3A1, RNASE1, SLC17A3, FUCA1, CRK, CD81, PCK1, AIM2, TCEAL9,
CAPG, MCUB, CA12, LGALS4, COL10A1, DCPH1, EFEMP1, CTNND1, EPS8, SLAMF7, GIMAP6, CASP10, GMPR, CLEC2B, FST, ALDH1A2, MS4A6A, COBLL1, NT5DC2, IDH2, MEIS2, DPM3, FAM171A1, SERPINB1, TLR1,
CHEK2, DHRS3, SNRPD2, FHIT, C1QB, MNDA, CD52, LOX, PLEKHO1, FCER1G, LSR, SNX10, ACP5, ZDHHC4, IGLL1, MSRB2, CD69, FGL2, RAB38, BHMT, IFI16, AKR1A1, TFEC, BLNK, PRSS8,
PRKCQ, SDC2, REG1B, CREBL2, CD48, NHS, GZMK, NTS, STK39, FLOT1, SPINK4, PLOD2, RETREG1, H2AC25, BTF3P11, MRPS12, BLVRB, PLA2G7, TFF1, SHTN1, CLEC4A, TCL1B, ANPEP, AMD1, PHLDA2,
COXFA4L2, CRYM, TRIB2, MPZL2, PLA2G2D, TRAPPC6A, POLB, SIAH2, RESF1, ELK3, ANG, CCR2, APOC2, MDFIC, LITAF, ARHGDIB, CYB5A, UBE2E1, TIMP3, ARHGEF12, ELP5, NPY, LIMA1, GZMA

Set: SIGLEC11
sialic acid binding Ig-like lectin 11. This gene encodes a member of the sialic acid-binding immunoglobulin-like lectin family. These cell surface lectins are characterized by structural motifs in the immunoglobulin (Ig)-like domains and sialic acid recognition sites in the first Ig V set domain. This family member mediates anti-inflammatory and immunosuppressive signaling. Multiple transcript variants encoding different isoforms have been found for this gene. [provided by RefSeq, Oct 2011] (NCBI Entrez Gene Database, 114132)
Link: https://ncbi.nlm.nih.gov/gene/114132
